Organism: Homo sapiens
Source: Harmonizome dataset NIBR DRUG-seq U2OS MoA Box Gene Expression Profiles
Set type: drug perturbation
Association: gene-drug perturbation associations by differential expression of gene following drug perturbation
Measurement: gene expression by RNA-seq

Increased expression (11):
PTPMT1 PHPT1 RHOG LBHD1 NUCB1 MLF2 GRINA PPDPF RRP9 LSM7 FGD1

Decreased expression (1):
- ELAVL1 (ELAV like RNA binding protein 1)

Set: AA-47-BS40_0.1uM
Dose=0.1uM, Zardaverine, Phosphodiesterase IV Inhibitors;Phosphodiesterase III Inhibitors targeting PDE3A, PDE3B (Novartis, 5723)
Link: https://pubchem.ncbi.nlm.nih.gov/compound/5723
